Organism: Mus musculus
Source: Enrichr library TF Perturbations Followed by Expression
Set type: genes differentially expressed after knockdown, knockout, mutation or overexpression of the named gene
Resource: http://www.ncbi.nlm.nih.gov/geo/

Up-regulated or higher (41):
Abcb11, Acmsd, Akap14, Asprv1, Awat1, Cd5, Chrna7, CMAHP, Cwh43, Cr2, Enpp3, Epgn, Fam47c, Frmd3, Gna15, Gpm6a, Grk3, Hgd, Hnf1b, Kcnh8, Klrg1, Krt39, Lgr5, Lipf, Ly96,
Melk, Muc15, Muc3a, Nfe2l2, Npl, Oca2, Pfkfb1, Dsc1, Ros1, Scn7a, Srrm4, Sv2b, Tek, Timp1, Tmem108, Zc3h12c

Down-regulated or lower (381):
Ccdc27, Tspan6, Sppl2c, Flnb, Oaz3, H1f9, Cast, Ubr7, Triml1, Hmgb4, Shcbp1, Gramd2a, Dnajb8, Tlcd4, Gapdhs, Atp1a4, Hspa1l, Pknox2, Cstl1, Fndc8, CCT8L1P, Prkcq, Nipsnap3a, Pdpk1, Dgat2,
Prox2, Dydc2, Tssk6, Glt6d1, Gpd2, Fam53c, Ccdc91, Akap3, Prss55, Lrrc52, Fbxo44, Fabp12, Spata18, Gpat3, Tex38, Smcp, Clpb, Cnbd2, Prss37, Rnpepl1, Jazf1, Wwp2, Mical2, Ccdc28a, Prm3,
Efcab12, Inpp1, Rassf9, Ndst4, Spata19, Lrrc69, Tppp2, Tmem144, Banf2, Habp4, Ccdc6, Asb9, Dram1, Plekha6, Actl7a, Mex3d, Garin1b, Hdac11, Scp2d1, Dynlt5, Tor1aip1, Rora, Spatc1l, Slc36a3, Clmn,
Sncaip, Ppm1a, Tbc1d21, Unc45b, Garin5a, Abi3, Tstd2, Saxo1, Acsl5, Ankrd53, Aknad1, Paqr5, Syce2, Garin3, Atad1, Ccdc169, Tstd3, Aqp7, Lelp1, Cdyl, Tssk2, Atp1b3, Slc30a4, Rhbdd1, Tuba8,
Galntl5, Asns, Lrrc8b, Cimap1b, Spata3, Ccdc185, Glrx2, Cabs1, Catsper1, Actrt1, Eqtn, Zc2hc1b, Ropn1, Ccdc63, Tmem210, Acsl1, Dynll2, Plac8, Stambpl1, Sgf29, Izumo1, Cacul1, Dgkh, Tex29, Prr30,
Camk4, Tfam, Plb1, Adam29, Spata25, Zdhhc19, Ccdc33, Tmem205, Tmco5b, Azin2, Rapgef5, Ubqlnl, Dnah3, Pip5kl1, Pp2d1, Spag4, Crem, Dpysl3, Rffl, Csnk1g2, Fam3b, Lyzl4, Klf17, Slfnl1, Pdzd8,
Spatc1, Pfkfb3, Rangap1, Izumo2, Kif2b, Tmem184c, Smim23, Ppm1j, Herpud2, Prm1, Spmip10, Pxk, Txndc8, Lmnb2, Ly6g6c, Spz1, Kcnu1, Knstrn, Pln, Capza3, Chrna5, H1f7, Asb12, Arhgef2, Mroh5,
Lats2, Fam170b, Tmco5a, Prdx4, Lemd1, Garin1a, Prkcd, Pmis2, Plbd1, Jag1, Usp25, Peds1, Tuba4a, Pla2g10, Spata32, Lmntd1, Lrrd1, Spaca1, Ubqln3, Hk1, NR1I4, Wdr19, 4930563M21Rik, Clasp1, Fam220a,
Rbm43, Adora3, Fam187b, Septin4, Stard10, Arrdc5, Rcc1, Rdh10, Dnajc5b, Lrrc57, Map2, Chd5, Garin5b, Pkib, Cd55, Slc25a41, Gstt4, Lrrc18, Tex35, Dnajb7, Catsper4, Tmsb15a, Il31, Garin4, P2rx3,
Cpeb3, Spam1, Agpat2, Morn3, Asb17, Tmco2, Abhd16b, Lyzl6, Nqo2, Sun5, Pfn3, Slc16a7, Ppp2r2b, H2AFB1, Rnf24, Dusp10, Dapl1, Kif21b, Mapre3, Garin2, Wbp2nl, Dyrk4, Tex36, Dcdc2c, Iqcf1,
Impdh2, Vars1, Grip1, Iqcf3, Znrf4, Cd46, Tekt5, Lypla1, Tnfaip2, Spata9, Cpxcr1, Wdr64, Ube2j1, H2ap, Tsks, Tmem247, Arl9, Herpud1, Hemgn, M1ap, Ubl4b, Lrrc74a, Acsbg2, Fbxo39, Rab3il1,
Dusp21, Vav3, Plac8l1, Tmem239, Sort1, Prss58, Tex13a, Fam24a, Rbm4b, Samd4, Trim66, Fhl5, Ccser2, Fbxo24, Cimip2a, Tmem81, Adat2, Cyp39a1, Gsg1, Rnf148, Ccdc54, Fscb, Cst8, Arhgef6, Isg20l2,
Adtrp, Calr3, Gtsf1l, Cby2, F5, Osbp2, Tnp2, Pdk3, Usp44, Ttc7, Clxn, Ccdc159, Akap1, Spmip8, Ace, Aif1, Ccin, Best1, Mbd3l1, Bbx, Antxrl, Pim1, Nt5c1b, Prss51, Spmip9,
Csnk2a2ip, Cdrt4, Ist1, Bpifa3, Adig, Catsper3, Lpin1, Reep6, Retreg1, Hsfy2, Cylc1, Jup, Mcu, Pigq, Tmem270, Mroh7, Noxred1, Actrt2, Pdzk1, Fhdc1, Skp2, Uri1, Nsun4, Atl3, Plcz1,
Pde1a, Isg20, Scamp1, Prkar2a, Cdc14a, Slc25a37, Clip1, Tssk3, Spaca7, Spem1, Slc44a5, Mgst2, Creb3l4, Osgin1, Atp8a2, Rnf133, Tmem63c, Pappa, Zcchc13, Trim42, Sufu, Akap4, Otub2, Irf6, Pwwp2b,
Kcnab3, Ell2, Iqcf5, Nemp2, Kif2c, Tnp1

Gene list: CREM KO MOUSE GSE29593 CREEDSID GENE 2559
Study: GSE29593
